MBNL3
Homo sapiens, Harmonizome dataset LINCS L1000 CMAP CRISPR Knockout Consensus Signatures

muscleblind-like splicing regulator 3. This gene encodes a member of the muscleblind-like family of proteins. The encoded protein may function in regulation of alternative splicing and may play a role in the pathophysiology of myotonic dystrophy. Alternatively spliced transcript variants have been described. [provided by RefSeq, Dec 2009] (NCBI Entrez Gene Database, 55796)

Link: https://ncbi.nlm.nih.gov/gene/55796
Set type: gene perturbation
Association: gene-gene associations by differential expression of gene A following perturbation of gene B
Measurement: gene expression by L1000 assay

Increased expression (249):
SERPINA3, SYNGR3, APOD, AKAP12, TFF3, CFD, IGF2BP3, SFRP1, MAGEA3, RPS4Y1, STXBP2, AGR2, PTCH1, C1S, FXYD3, PLTP, MAGEA12, CAV1, FABP4, PLA2G2A, FIS1, KDM5D, SPARCL1, CCL5, FGFR1,
ALDH1A1, DUSP5, MTCL1, EIF1AY, EMP1, SCGB2A2, GNLY, CST3, OSR2, IFI27, AZGP1, PPARG, ISG15, PDHX, TCIM, MXRA7, JCHAIN, EDN3, ADIRF, MAGEA1, ADH1B, CHIC2, TSPAN13, NKG7, NAMPT,
C1R, OLFM4, UBE2S, MDK, PTN, MT1M, IL32, PDGFRA, SERPINF1, CTSC, TRPM4, GZMA, SLC16A1, ADAM9, CLDND1, ID1, ELOVL5, CLU, HSD17B2, COL15A1, TYMS, AMDHD2, RPS6KA5, SSX1, SPINK1,
CHRDL1, FBLN1, PRF1, MGP, EFEMP1, ARL14, IFI16, TGFBR3, KRT18, SCGB1D2, S100P, LAMA4, FABP1, MBOAT7, MAOA, MACF1, PIP, THBS4, MERTK, PMP22, SLC6A8, BSG, CFH, ACTG2, MYBL1,
TNFSF10, PBK, HHEX, CXCL8, PCSK5, CCL8, BIRC3, REV3L, KRT20, TYMP, TPTE, ZEB1, DDX3Y, NTRK2, GNG12, IGFBP2, ALDH1A3, HSD11B1, CSRP3, NFATC3, MT1E, KCNJ2, ETNK1, DYNLT1, IL6,
SYNM, GZMB, C1QA, ABCA8, ISG20, ANXA1, LGALS1, BAG2, SPRED2, FOXF1, ITIH5, COL6A2, FZD5, WIF1, WEE1, CD163, BATF3, ANXA2, TFPI, CFB, ADH1C, HDHD5, SYT1, ALDH1A2, DRC9,
PLEKHA5, PAGE4, MEX3D, ABHD3, CD320, CHEK2, KRT15, BST2, SOHLH2, PGC, ASNS, STOM, EMP3, PLCB1, ID3, GALNT7, SPON2, TBX3, PRSS12, IMPA1, PLIN1, TWF1, CD99, TYROBP, PENK,
HOXA11, ADIPOQ, TGM2, FNDC3B, HLA-B, BCHE, SLC26A3, TCN1, APOC2, TOX3, ABCG2, RIN2, FCER1G, MAGEA4, SLC24A3, FAM3C, MMP11, SCD5, WASHC4, MT1G, CASP8, UAP1, TP63, ENPP2, NT5E,
LAMA2, GBA1LP, MT1X, KRT19, EZR, CHSY1, RAMP1, FADS3, OASL, CAMK2N1, C1QB, IL1R2, FCGRT, IGFBP6, SLC2A3, PLAAT4, ATP5MF, CAV2, TGIF1, FOXF2, PUS7, LTBP4, GNG11, FGF13, C3,
FABP5, EVA1B, CYP3A4, TOR4A, SMCHD1, FMOD, REG3A, LIMA1, HPGD, RUNX1T1, TBC1D9, DCPH1, ESR1, DES, SINHCAF, FKBP11, SIAH2, CMTM6, HSPB8, YES1, PKP2, PCK1, SUB1, MSX1

Decreased expression (250):
MAP7, ZDHHC6, GNAS, ALCAM, CEMIP, SMC1A, HTRA1, MAL, WDR7, CD200, FAM30A, CLDN10, NEBL, CPA3, ARMCX1, SELL, HS2ST1, QPCT, DEPTOR, CLTB, KLK7, ATP8B1, PUF60, MBOAT2, BGN,
MN1, SIK1, ADARB1, AUTS2, SKAP2, PRKCA, CDH1, TUBA4A, PBX3, RRAGD, HPCAL1, NDNF, IPO13, LAMP3, VCAM1, MAP3K5, P3H2, HSPA8, CREB3L2, CTSD, DNMT3A, IDH2, ARHGAP22, THY1, MEIS1,
KYNU, DAPK1, CEP15, GPX7, CLNS1A, TYRP1, PCSK1N, MFAP3L, WT1, RNASE6, LRRC15, QPRT, CPVL, THBS2, TIMM22, CADM1, SUSD4, SORL1, BEX3, SSBP2, SIRT3, ANGPT1, PAK1, MICAL2, RNF144A,
CYFIP2, DNAJC12, GUCY1A1, COX15, GAL, PTGS2, CYTH1, NPTX2, CHST15, ADGRF5, LRP2, CDC42EP3, HYAL1, INAVA, CPE, FOLR1, ZIC1, BCL11A, ERMP1, HBD, TSPYL4, GET1, TARBP1, TGFBI, XYLT1,
PIEZO2, GTF2IRD1, DDIT4, COG7, C21orf91, ADAT1, SC5D, LCN2, UROS, ST6GALNAC5, CHIT1, GPI, FAM171A1, UMOD, IRX5, BLNK, SELENOP, NREP, INHBA, CDC42BPA, SUMO3, IGLL1, OXA1L, TNFAIP3, OBSL1,
ADD3, ESRP1, GLO1, SRPRA, PLXNC1, BCAT2, HIP1, MAP3K11, NPIPB3, ATP5F1E, COL10A1, TEX261, CP, IRAG2, TADA2A, SRC, ANOS1, PHF20, PRUNE2, BBOX1, STUB1, PRKCD, ZNF43, AAMDC, BTK,
GGA3, NDRG1, SORBS3, GSTP1, DHCR24, CPB1, STAU1, CDH13, CDH11, ACAA2, CD84, GARS1, NFATC1, HACD1, AKR1B1, EAF2, ETS2, LMO3, LDOC1, HS3ST2, RASGRP3, GALNT14, DPYSL3, HERPUD1, NPR3,
FXYD2, ITGA8, HEY1, ALDH3B1, LXN, BICC1, ATP6V1A, FCMR, LAMC2, CELSR1, DHFR, SLC47A1, SLCO4C1, TP53I3, TRMT2B, CDR2L, IDI1, ATP10A, SLC6A15, H2AZ2, AKR1C3, TIMM9, LTBP2, PHACTR1, EVI2A,
AQP3, ZNF512B, PSMA7, ENG, SH3YL1, TCTA, ZBED8, MAGI2, DAB2, PEA15, MAST3, ANO10, MYO1D, FLT3, HSPA5, HAUS2, EPYC, C11orf71, SELPLG, CD47, FMO1, WNT5B, ACAT2, ZNF93, GALNT3,
SCG5, ADCY2, MAPRE2, CRYM, ARHGEF9, UROD, CHAC1, HSPB7, MYH10, SUPT6H, STYXL1, TREM1, PMEPA1, RRAGA, NDRG4, CHGB, HNMT, COQ8A, ARMCX2, LTA4H, TLR7, CDH2, SERPINI1, HOXD1, COL8A1
